Organism: Homo sapiens
Source: CM4AI KOLF21J CRISPRi Gene Perturbation Atlas, Harmonizome

Up-regulated genes (202):
AADAT ABCG5 ACOT1 ACOT9 ADCY2 ADGB ADGRG1 AGBL4 AGPAT2 ALOX15B AMER3 APOBEC3H B3GNT9 BFSP2 BLID BLOC1S2 BMP3 C1orf50 C8orf74 CALML6 CAPN9 CCDC116 CCL27 CCR8 CD27
CD53 CD79B CDK15 CEACAM8 CHD1 CHI3L1 CHRNA6 CLCN1 CNTNAP4 CPNE2 CRIP1 CYP27B1 CYP4B1 DCTPP1 DCUN1D1 DENND6B DGAT2L6 DGCR6 DGKZ DLGAP5 DMP1 DMWD DNAH8 DNAJB12 DPP10
DRD5 DSG3 DUSP6 DYNAP EBF3 ENDOU ENTPD2 ENTR1 EPCIP ERICH4 F13A1 F2RL3 F5 FABP3 FADS6 FAIM2 FAM161B FBXO34 FCMR FGFBP2 FRMD7 FRMPD3 GALR2 GBA3 GH2
GJC2 GMCL2 GSTT2 GYS2 H2BW1 HEATR9 HHEX HP IL17B IL21R IL33 IL5 KAT6A KCNF1 KCNJ16 KCNMB1 KHDC1L KIF4B KIRREL3 KRT86 LAMB3 LAMP5 LCN9 LIFR LITAFD
LMOD2 LOC107986837 LOC124904411 LRRC3 LY6G6D MAGEB17 MAGI2 MAPK11 MBLAC1 MC4R MEIS1 MOSPD1 MPIG6B MRLN MT4 NFE2 NGB NKAPL NOTCH1 NPC2 NPFFR1 NPHP4 NUCB2 OIT3 OLIG2
OR2A1 OR2B6 OR2T8 OR52K1 OR5A2 OXER1 P2RX7 PABPC1L2B PCDHAC2 PCSK1 PEAR1 PGBD5 PGS1 PLA2G4D PLPP4 PODNL1 POLR1D PSAPL1 PTH2 RASL11A RBBP8NL RGS9 RTL6 RTP3 RXFP2
SCIN SCNN1G SEMA4B SENP3 SEPTIN12 SERTM1 SFRP5 SLA2 SLC10A6 SLC16A13 SLC22A13 SLC28A1 SLC6A20 SLCO1B3 SMIM17 SMIM35 SMPD1 SMTNL2 SPATS1 SPDYC STYXL2 SYT15 TBX21 TEX12 TEX13B
TGM3 THSD1 TIPARP TLR6 TLR8 TM4SF20 TM7SF2 TMEM255A TMEM39B TMPRSS7 TMSB15A TSPAN8 UNC13B UTP25 VLDLR VPS16 VPS50 VTN VWA3B VWA7 WDR87 WFDC8 XKR3 ZAN ZBP1
ZNF257 ZPBP2

Silenced gene: UCN
